# BD-49-MD69_0.1uM (part 2 of 2)

Organism: Homo sapiens
Source: Harmonizome dataset NIBR DRUG-seq U2OS MoA Box Gene Expression Profiles
Set type: drug perturbation
Association: gene-drug perturbation associations by differential expression of gene following drug perturbation
Measurement: gene expression by RNA-seq

Dose=0.1uM, Cgp-60474, CDK2 Inhibitors;Protein Kinase C (PKC) Inhibitors;CDK1 Inhibitors targeting CDK1, CDK2 (Novartis, 644215)

Decreased expression, continued:
CCM2, C1orf198, CRIP2, GRK3, DHX35, VPS54, MRPL41, FES, PRKD1, DSTYK, ALG1, POLR3E, GPR162, ARMC6, UBL4A, SSH3, ZFP62, JTB, PIH1D1, CCT4, CENPX, CUL1, RMND1, HADH, MRPL48,
FASTK, PICK1, FLNB, GBA2, GABARAPL1, ZCCHC24, MINDY4, RNPS1, PSIP1, ORMDL3, AFG3L2, SLC1A5, GLS2, ZKSCAN5, KANK2, TNS3, EPB41L4B, SSBP2, PIAS3, GCNT1, BDH1, KLC4, ZC3H15, PTDSS1, SULT1A4,
KMT5A, PPP2R5B, QSER1, TMEM177, SLC25A12, KHNYN, MED22, TRIP13, SCD, CACNB1, CBX1, HPS6, WDR82, CCDC85B, WASHC5, DNAJC8, BRCA1, RFT1, ERCC6L, NUSAP1, NCOA7, SMARCAL1, GTF3C1, UBXN2A, REX1BD,
ID3, UNKL, GTF2H5, ARRDC3, TXNRD2, SMG1, METTL2A, SERTAD4, UBE4A, PITX1, MRPS27, THAP7, ERAL1, LPCAT3, CDT1, EGLN2, RAB11FIP1, USO1, CTR9, PRKRA, MIEN1, METTL3, TRIP10, CKAP2, SNAPC2,
CBR1, HDDC2, RCOR3, SLC2A10, ARMH3, DEMA1, EPS15L1, HERC6, SMAP2, HSPB1, TENT5B, PRICKLE2, PIKFYVE, SCAMP2, MED30, IFT52, RANBP17, SMYD5, TNRC6B, AMOTL1, KCNN4, MAP1S, TIPIN, UBE2Z, TSLIG1,
NSUN4, ZNF749, TK2, GSTA4, THAP11, FLT3LG, COQ10A, EXT1, RNF5, ECI2, MBOAT2, RBM17, SCRN1, PHF10, INPP5F, TARBP2, BNIP1, BCS1L, MRPL12, TMEM185B, GMPPB, JADE2, SNX1, STRN, TRAF5,
WDR48, SETMAR, DCBLD1, LDHD, SRR, ETV6, TRABD, MYO19, ANAPC13, PLPP3, DRC11, SNRNP25, EIF6, MPLKIP, SUGP1, CLEC16A, GMNN, PHF8, MAPK8IP1, HERC2, LSM8, JPT2, DGCR2, PIP4K2C, TGFB2,
LDLRAD4, RBM23, STRADA, MRPL34, FAM20C, BYSL, EPHB6, STAMBPL1, GPBP1L1, GLT8D1, KDELR3, CCDC6, CDK2AP2, XRN2, PRPF3, TRIP4, RPRD2, BCAS2, TOP2B, MRPL43, CCNO, NUDT11, MAT2B, OBSCN, RGS3,
C19orf73, MADD, CNNM2, GTF3C2, PTPRA, CLIC1, FKBP3, TMEM237, GTPBP8, ZMAT5, PPP1CA, ZNF599, RMI2, ZNF827, RNF144A, TBC1D13, WWC1, HMX2, CISD2, RGS9BP, CUL4B, MRPL15, GLG1, GMCL1, KRT18,
DOC2A, EIF2S2, EXOC2, UBA3, POLGARF, USP9X, TRAK2, HACD3, FOXO6, RIN2, METTL5, ATXN2, DLAT, HM13, PKP4, PGRMC2, MAB21L4, CLTCL1, VASH1, SOAT2, JUP, NGDN, RPS7, GPN1, SUGP2,
GNPDA1, C15orf40, DOK4, ZNF3, KRT15, WDR4, PSMA1, RBBP8, MPC2, PPCDC, GNB1L, TP53, EGFL8, TGOLN2, PDHA1, TP53RK, XPO5, RPUSD1, SCMH1, ABI2, C2CD3, KIF24, GRK6, ASAP3, TOR3A,
UBB, TEFM, TEAD2, RPL7L1, PLCD1, TCFL5, FOXS1, TXNL1, CMTR1, MLH3, LIN7B, MAGED4B, RERG, SLC39A3, UBE2L6, STX3, NCOA3, MCU, PHETA1, CBX4, STAU1, SLC30A6, SEPTIN3, ACOT4, ZNF83,
AGO1, PDF, DHRS13, TRIM3, TSEN15, NUP155, DEPDC1, SYNJ2BP, KNOP1, PLEKHG4B, REPS1, FAHD2B, COPS7A, ORC4, GGT1, RCE1, MEX3A, HAGH, COBL, RAVER2, DDX39A, VGLL4, HEATR6, RUNX2, ACTR1B,
SPC24, MALT1, PPHLN1, ZMYND8, KLHL29, RASGEF1A, RSRC1, PSMD11, AGTRAP, CFAP298, CEP131, COG1, SIGIRR, RASSF1, WDR54, ABTB1, GSTZ1, NDUFAF2, PLPP1, C6orf62, FIGN, ING5, NEU3, SERPINB1, GNG5,
CENPI, CCNJL, PPP5C, PHC1, THEM6, PAPOLA, TCEAL8, TCHP, PSMB9, UNC119B, CBX5, CYB561, SHQ1, NUP88, CCNC, NLE1, PTAR1, FAM3A, DTX2, POLRMT, RPUSD4, SCAF8, PUF60, VHL, FADD,
ANAPC16, MND1, RAB35, LAS1L, PPM1G, APPL1, ANKRD13D, TXLNA, TRPM2, TCEAL6, SMC4, COG8, NUMA1, DAGLB, ARSI, ABCB9, SLC1A3, ZNF74, CACYBP, LRP6, AURKC, NAV1, SFXN2, RIOK1, GNPDA2,
NTHL1, MN1, LYN, ACCS, ING4, MRPS34, MMS22L, SAPCD2, MCCC1, YAE1, CS, CSTF2T, SSBP1, TCEANC2, STIM1, C9orf72, TICRR, TCF7L1, TRAK1, NT5C3B, PWP1, STXBP6, DMAC2L, FAM114A1, ZMYM4,
MTFR1, LBR, ZDHHC14, PPP1R10, KIF5B, PAXBP1, NADK, FARS2, CLEC11A, GCLC, AQP11, PLD2, VPS35, BAD, SLC67A2, LRRC75A, SMYD3, ULK1, ZNF276, DYNC1LI2, SPIN3, ACAA1, POU2F1, SHMT1, PYROXD2,
SPDL1, SIAH2, PRRX2, COASY, UBR2, DNMT3A, SIVA1, DIPK1A, THG1L, CA12, PHGDH, MFSD2A, GPATCH4, OXA1L, SMIM20, WDR6, NRM, RAB27A, CAAP1, TTLL4, UBP1, PHF1, BMP7, RANGRF, BRF1,
SDC3, PDE4A, TPGS1, ZDHHC16, RRP12, DHODH, PHLDB2, NUB1, DHRS4, RAD17, MTREX, ANKRD54, TRIM45, NUP54, FLCN, PDCD4, DAAM2, USP37, ASMTL, DNPEP, NPM1, HECTD4, NPM3, PLEKHM1, PLCG1,
SET, SNX21, ANKFY1, ATAD2, MRPL50, SHROOM3, KAT14, IGF2R, IFT140, CEP72, MAN2A1, HACL2, SLC25A11, NOL10, CFL2, FASTKD4, SMARCA1, B4GALT5, GLYCTK, PPIL1, STX12, CACNA1H, POLR1A, CRTAC1, SYDE1,
CLSTN1, SGSM2, SLC33A2, NDUFS4, GTF2H2, NUDT8, TGM1, MESP1, NR2C2AP, FLAD1, NFATC1, TMEM106B, SLC35E1, RNF44, MED21, ECPAS, TTF1, CAMK1D, MPC1, CDK12, PRPS1L1, AGPS, KCNH2, C16orf95, WDHD1,
RNF213, RARG, PXDC1, SMARCC1, RBM28, SRPRB, C17orf75, BORCS8, PLPP6, MYPOP, PPP4R1, NUP98, CARD16, STK39, TMEM184C, WDR12, ATP5PO, NCLN, EMP2, UBAP2, RBX1, POLR2B, PPFIBP1, EIF2B5, TMEM97,
ANKRD39, PEF1, AHNAK2, SMARCC2, NDUFS7, GTF3C3, LMBR1, LTBR, NIPSNAP1, HNRNPM, SPCS2, ANAPC1, VPS18, PIK3IP1, PACRGL, RNF169, MEIS1, CHST12, WDR91, TRIM44, MRE11, WDR59, DUS3L, SYT12, MTFMT,
TFB1M, SEC22C, GNPTAB, LGALS3, SGF29, HSPB2, CIAO1, TINF2, DTX3L, NOL7, WDR18, RPEL1, ZNF771, UBE2E1, SDAD1, HEBP2, MECR, MAP4K2, RABEPK, ELOVL1, PCMT1, KIF3A, PNN, CCDC77, CCNI,
SLC30A9, L3HYPDH, TMEM222, PBX1, RPTOR, CARD8, GTF2H4, MRPS16, OPA3, PTCH1, RP9, VPS37A, HEATR1, XRRA1, NCAPG, TAB1, ZNF688, PKP2, XPOT, TOR1A, KATNAL1, CNN3, RRAGA, RASSF2, KLHL25,
RPS6KA3, SYNJ2, HERPUD1, RFC2, SLC7A5, TOR2A, CHMP7, ACTR10, RPL10L, VRK2, FKBP5, NYNRIN, THRAP3, HBP1, NEIL3, MRPL36, ATG7, ZNF641, PDCL, ADGRL2, SMIM8, OSBPL11, MLH1, CIRBP, SRSF8,
SRRD, MRPL13, PARVB, LRPPRC, DYRK4, HDHD5, CPLANE1, TP53BP1, PPME1, PLCB3, OARD1, STK40, POLK, GAK, MLLT11, YWHAH, CDCA7L, URI1, TNNT2, MLLT6, ASRGL1, TATDN2, SEMA4C, SLC9A8, C9orf85,
TBC1D22B, TRIM41, NOP9, MIA3, COX15, ARID1B, UBLCP1, AP2A2, PDPK1, RHBDL3, FDXACB1, KREMEN2, DDX10, PTPMT1, WASHC2C, TRAPPC4, ZNF22, ITGB1BP1, AKTIP, DOK7, PHTF2, HOXB3, MLXIPL, MECP2, DHTKD1,
STAT6, EMC2, RBL1, HCFC1, HECW1, WASHC2A, KCTD20, INTS8, RBMS3, DCAF6, ANKZF1, TIAM2, MRPL54, PDCD2L, LTA4H, ARL4A, CUL7, RNFT2, HINT3, DBF4, OBSL1, RHOBTB1, DYNC1LI1, DNAJA4, ZXDC,
SNAP29, RCOR1, DNAAF2, LIN9, TSPAN10, MBD4, HNRNPA2B1, CDKN2D, USP4, GALT, PACSIN2, FKBP4, STX2, HSPA14, KLHL9, ASH2L, IQSEC1, UBE2V1, TMEM218, ALKBH6, GP6, GTF2A1, EPDR1, BLOC1S5, RTF1,
SAP30L, SYTL4, KATNB1, PMF1-BGLAP, CCS, HPS1, TTC39C, F12, ZNF618, RUFY1, TRPV4, SLC16A1, CMTM3, CCDC88B, RBIS, RAP2A, GLI3, BRD9, NREP, ASAP1, PAFAH1B1, MAGEA11, PYDC1, TRMT2A, SCAMP5,
HDAC8, SEC22A, PTOV1, TMEM92, TYSND1, NEIL2, PHYH, CNBD2, PBRM1, PLAT, SLC50A1, ATRIP, STX8, NFYB, NDST1, RABAC1, PARN, NFATC2, WFDC3, PBXIP1, LYRM4, CEBPD, PPFIA1, NCDN, PLXNA3,
LIMK1, PRIMPOL, ALKBH4, KRIT1, ZNF548, FRMD5, FAM110A, IQSEC2, CLDN12, MOB3B, RXYLT1, DHX8, ZC4H2, MOB2, TP53INP2, ARHGAP19, EXOSC8, SENP5, TMEM25, ABRAXAS1, ALG13, CHCHD1, NPRL2, ABHD6, SF3B2,
TMEM120B, TBL1X, BRICD5, INVS, NOL8, PSMD13, RIOX1, NSMCE1, PGP, CDYL2, STOML2, MAP7D3, AHNAK, DBT, AHI1, LACTB2, NDE1, CYREN, PRR5-ARHGAP8, COX18, ABHD17B, PAAF1, TAF4, HTATIP2, PIR,
PDXDC1, YIF1A, DHX30, MAP1B, CLDN15, SCAF11, MUC12, SSX2IP, RTN4IP1, HINFP, PPP1R35, ANKRD50, TRPT1, TRMT10B, PYURF, CELSR3, INPP4A, NOVA2, ZC2HC1A, KIF23, RTRAF, PAXX, MNAT1, SLC25A40, PHF20,
UMPS, PAQR4, ELK4, PSMG1, CPPED1, PDE1C, ZNF605, USP48, RUVBL2, RSBN1L, HOOK2, MYO9A, NFU1, IGSF3, MTMR3, ORAI2, PRRC1, LAMTOR5, SCAP, USP24, PGM3, PARVG, AZIN1, RBL2, ZNF335,
VLDLR, ANLN, GPX8, RTF2, NOC4L, RAD9A, DCP2, BCL11A, SFMBT1, ARFIP1, VPS51, IQCC, UBE2D2, SYCE1, POGK, SGTB, ADAT1, ITFG2, ERG28, RPP14, MRNIP, EIF4G3, MEMO1, CAMKK2, STON1,
USP1, PLIN3, UXT, SLC7A11, ENKD1, FAM241B, NOC3L, GOPC, NFIA, DTNB, CXADR, LIMD1, CDC40, PKN2, FRA10AC1, CDC73, D2HGDH, NLRC5, SHCBP1, ADNP, TRIM39, CHAC2, RPGRIP1L, WIPI2, PITPNM1,
HEXIM2, PTS, NECAB3, NAPG, RFWD3, LMBR1L, FAM234A, WIPF2, HOXB13, ACTR3, NSUN7, IARS2, TRAIP, CDCA7, UIMC1, COPS3, MRPL21, GPAT2, AADAT, ZRANB1, ARID5A, CLPB, AZIN2, RNF34, CNOT3,
SESN3, ZC3HC1, MPG, IPO9, ECT2, CHD8, RPL23, TRIM7, PHLPP2, BAZ1B, AUNIP, TBC1D4, DUSP18, B4GALT3, MINPP1, DENR, PTCD1, TEX30, FANCF, ZKSCAN2, UTP6, FGFR2, UNK, SCAND1, MSH5,
TAOK1, FBL, DNASE1L2, C17orf58, APH1B, C19orf53, ANG, KCTD2, AAK1, BUD13, ATF7IP, PMS2, PARP12, TBL2, MTMR2, TTC12, GZF1, MIS18BP1, CDC25A, MRPS9, GATB, SMIM7, STUB1, RIPOR2, PIK3R4,
SLC67A1, CAPN10, KALRN, C20orf96, AKT2, MUC3B, SRSF10, PPAN-P2RY11, EIF2S3, TRMU, HSPBP1, ACAD9, NOP56, PIP4K2A, TLCD1, COMTD1, SDK1, MYD88, PAIP2B, NAT9, HAUS4, TBCCD1, UBA6, EEF1AKMT2, RBPMS2,
SLC35E3, HDHD2, ARFIP2, SUOX, ZNF528, DGAT2, REEP1, PUM2, CX3CL1, ARHGEF11, WNT6, HNRNPH3, TNKS2, TMEM134, RASSF8, PFDN6, PHTF1, PRPSAP2, DHDDS, ZNF260, GNAI3, STON2, B4GALT4, FBXL3, BMPR1A,
B3GAT3, RTKN, MAPKAPK5, KPNB1, PITRM1, ZNF226, DARS2, MYNN, CTIF, CEP41, PHIP, ACP6, DYNLL2, REXO2, ADRA2C, SCX, MEAF6, TMX4, SLC45A3, ESS2, VPS36, ACD, MTFR1L, PAOX, SF3A1,
MED12, RAB32, SLF2, CCNH, HIBCH, THNSL2, SLC25A3, GFER, CASP2, LRIG3, ADORA2A, OGDHL, ATP5MC2, SPAG4, FAM47E-STBD1, MICU1, CASKIN2, OSBPL9, ATXN7L2, FOXRED2, MAPK12, SUZ12, TMEM164, UCP2, MICAL3,
WNK2, DOLK, GFM1, MYBBP1A, SEC24A, RAB20, FYN, RAB10, HOXC10, SH3PXD2B, HADHA, EPHB3, GINS1, WWTR1, PIGO, SMIM3, FAM117B, ADGRD1, EIF2AK2, ALMS1, FAM177A1, FLYWCH1, DPCD, PFKFB4, PTPN23,
AATF, MC1R, RAB26, FOXD1, GPANK1, NME7, HDAC11, LZTS3, VPS16, CCDC112, TMEM9B, CCNL2, DEPDC5, SMIM44, AAMP, ANKRD52, NUP107, ERCC6, CEP57L1, PGAM5, MFAP2, ELOVL6, MYO6, EIPR1, DPY30,
NUP133, ZDHHC18, MGRN1, HPS3, COMMD7, FAXC, BRMS1L, ZNF326, HOXA10, TMEM138, PSMD4, PANK4, CISD1, TSPAN14, NUMB, MMP24, MAP2K2, PRKCH, ZDHHC7, ILDR2, MORN2, RPS6KB1, ACER3, RNASE1, CNTRL,
RNF2, KHDRBS1, KIF7, LSM14B, DNMT3B, FLOT1, CCDC62, SPTBN1, AKR1A1, HDAC5, APPBP2, RDH10, LMTK3, CFAP36, APOBEC3F, STK16, PSENEN, CUL2, BAZ2B, SOS2, ZBTB35, NPIPA2, UQCRC1, NRIP3, ISCA2,
ARHGAP35, PCNX1, GATC, STX17, SHROOM1, DHX29, MTO1, MPPE1, SCRN2, ZFP1, WDR19, CDK13, AASDH, EXTL2, DPYSL5, E2F6, SEH1L, FZD1, SERAC1, HSPD1, NUP153, NMT1, TUT1, ERI1, PALM3,
BABAM2, PFKP, LONP1, C8orf76, TIMM29, DDI2, GSK3B, ROGDI, TSC1, TIGD2, MOCS1, ATXN10, PACC1, SH3PXD2A, SLC5A6, GTF2B, PTP4A3, MISP, TMEM87A, TLK2, CTBP1, PILRA, ANKRD23, GMPS, AGO3,
ACADS, KAT7, SLBP, CDCA4, CASP7, ZNF704, MYADM, TULP3, MYEF2, PKIB, SEC62, C14orf132, GRB7, ABRAXAS2, RASSF7, KIAA1586, TMCO4, UCKL1, OTUD3, RSU1, CDK19, ANXA7, CCDC28A, ZNF738, CALCOCO1,
PPIF, ELP2, GSE1, CNNM3, ORAI1, TMEM186, ACSS2, LMO7, PLAG1, LRRN2, MYBL2, TMEM250, CDA, CAMK2N1, PPT2, EHD3, ESCO2, SIRT3, PRKCQ, STK17B, IRF9, BCL7B, SIPA1, BRCC3, NARS2,
RAB3B, PRUNE1, ULK4, AK1, CKLF, C9orf40, CWC27, DIRAS1, PARP9, ADAMTS15, FBLN1, RNASEH1, PKD1L2, ARHGAP17, PTPN13, TAF7, R3HDM1, RGPD8, GPATCH1, SDHAF1, MEAK7, LETMD1, POLR3B, LIN7C, KCTD3,
BAG6, FASTKD2, ZNF33B, POLR3A, RALGPS1, ORC6, KCTD15, LCMT2, DHCR7, C3orf18, ELFN2, INTS13, GFM2, DGKD, GDPD5, RPS6KA2, MAP9, SNW1, CREBZF, SATB1, STK38, ADCY7, GOLGA3, PRPF40B, SUCO,
PLEKHG4, RAB36, VGLL2, GATA4, ATF7IP2, CCDC93, REXO5, MRPS33, ZCWPW1, CTSC, PGLS, CFAP20, ANKS3, HOXA4, PRSS16, CDC7, YBX2, MRPS18C, DOCK7, SP140L, PTPN9, NKRF, GOLGB1, TRAPPC9, NICN1,
MPP3, PCED1A, YWHAQ, MCUB, ALG12, C1orf35, WDR62, MFSD2B, CORO2A, SMNDC1, RNF26, KIF26A, PRDM2, ZNF141, ARPIN-AP3S2, RAB22A, TMEM132A, GRAMD4, TARDBP, STARD3NL, RAB39B, BARD1, AARD, PRPF19, SEC23IP,
EDEM2, NUDT5, PTPRN2, SLC25A13, RPL34, KAT2A, FARSA, ALS2, CNTNAP2, NUP205, ENO2, UBAC1, SLC35A1, TRIM14, DENND3, DTX1, MDM4, KIAA0586, PRIM2, EXOC6B, CCZ1B, FBXL18, EPB41L5, ZNF26, ADGRA3,
STIMATE, DYNLT1, RAB29, FUS, PARP11, MRPS2, ZNF639, MAP2K1, EXOC3, ZNF655, POLR2J3, ID2, MLXIP, ZNF16, XAGE5, ALG8, RIPOR1, COA6, ANXA3, EXOSC4, TMEM126B, DUSP22, PNPLA8, SMARCA4, MAN1B1,
ZNF283, RPL18, HOXA9, GPD2, NOSIP, CHORDC1, LONP2, SGO1, URB1, KBTBD2, FGD1, BMS1, ACSF2, FNBP1L, GSR, RPH3AL, SOX18, PPP6R2, THAP8, ZDHHC4, SMAD1, DCHS2, OCLN, RNF38, TNRC6A,
SMIM10L1, CDC42EP1, ALDH16A1, COMMD3, CLMB, MZF1, AJUBA, OTUD6B, PPIP5K2, CHRD, RRP9, ELL2, C1QTNF12, TUT4, HEATR3, YEATS4, WNT5B, TEDC1, PTPN3, SLC29A3, C21orf91, ZFYVE26, PPM1M, EMC3, MAPK1,
CREBBP, SYVN1, GRB10, SPIRE2, MTCL1, FAH, EED, NDRG2, FZD7, ADD3, GOSR2, E2F4, CTDSP1, WRAP53, MDP1, WBP4, SLC35B4, GJD3, EMP3, FUT8, SLC35D2, GLYAT, DSCC1, ANKS6, APOBEC3B,
HGSNAT, SLC37A3, SF3A3, ZNF671, PAIP1, TAF6L, EPB41, ENAH, TSEN2, RNFT1, AKR1C3, PSMD6, GUCY1A2, HSPH1, ATP8B3, SOX9, STAT5B, FUT1, OLA1, BMP1, SERTAD2, DYSF, TSPAN17, KCNJ8, RGS19,
DIXDC1, UCK2, LMNB1, CORO7-PAM16, FAR1, HERC4, ZNF691, WWOX, LRRC23, OTUB2, BTF3L4, KDM4A, TPD52L1, FARSB, C21orf58, CDK4, PSPC1, SLC25A17, DZIP3, TNFRSF6B, ANKHD1, FBXO31, TTC17, ATP9A, ZNF526,
TMUB2, CYP2R1, BANP, NUDT6, ALG10B, TTC38, NUDT14, WDR11, GGA2, MOB4, PRDM11, ZNF768, MRPL51, EIF2AK1, NRDC, NBR1, ZFHX4, MMAB, MON2, RPS4X, HYAL2, TAPT1, POLI, PEX14, RBM39,
DNAJB5, SUFU, NACC2, PSMD1, GEMIN2, RABGAP1, TBC1D22A, B3GALT6, GDI2, EHBP1, HMGB3, CNTROB, SPPL2A, TAF15, RNASE3, NAGA, NDUFS1, TMEM18, PYCR3, REEP3, DOCK2, ARID2, CTU2, CCND2, HMGN5,
TCF15, LRRC40, EZH2, DDX19B, PRKCA, PGM1, TAFA5, FAM149B1, RBM18, FYRD1, CHMP4B, CABP7, RAD54B, PKNOX1, TMEM38A, TMEM39A, LIX1L, NUDT22, NUDT18, DPEP3, TERF2IP, TTL, GYG1, NBAS, MUTYH,
URB2, TMEM17, FAM193B, BABAM1, FSTL3, DDX56, ZNF286A, LYPD6, LIMS2, PPM1N, METTL14, EGFLAM, SMARCD2, SZRD1, TSPYL5, CC2D1B, SKI, RAB40B, RBM6, PUS10, YPEL1, GPR39, SNRNP35, HOXB5, ZNF623,
MIOS, MAMSTR, MRPL30, SEPTIN5, FASTKD5, CLIP4, GNE, EHMT2, RNF150, NGLY1, SRBD1, RNASE12, UROD, MBNL1, WDCP, PHAX, DTNBP1, WDFY1, PIK3CB, TRIM28, INTS3, CLMN, CCDC14, SENP1, PRKCSH,
CEP295, TAF6, LMO1, DYRK1A, YJU2, GNPAT, IFI30, ATL2, EEF1E1, SND1, RBM27, GPR137C, MMP16, EXOC1, ACIN1, PRR14L, PELP1, LTB4R2, CNST, VAMP4, TEAD1, ZSCAN9, THAP5, NDUFS8, TLCD4,
MOK, NKIRAS2, CNNM4, NUP93, ARL17B, PAM16, PWP2, RAB30, RAB9A, PTPN2, MFN1, SFXN4, GSTM4, ATM, PLEKHA8, ZMAT2, UQCRC2, CDC42SE2, SUV39H2, NDUFAF1, PTPN12, TRAP1, ARF3, SYT7, HP1BP3,
HSD17B8, TRAPPC6B, LDB2, GTF2F2, DBNL, TAF5, PLGRKT, C1QTNF2, SYAP1, QTRT2, B3GLCT, GPX7, CEACAM19, POFUT3, CLASP2, RTL8B, KXD1, PIGS, SNRPA, CENPL, COMMD8, MMUT, RALGPS2, AQR, CLTC,
SLC15A4, KDM5A, RAVER1, BTN2A1, CHD1, DIPK2A, RAD51AP1, BOK, ZNF875, NUDT17, C6orf47, BSDC1, FBLIM1, CROCC, GPATCH8, SEMA4D, NUDT19, FDX2, FCMR, RFX2, KPNA3, INTS9, NAGLU, CD58, C5orf22,
ADCK5, TTC4, CEP152, TEX10, MROH6, TMEM259, CHEK1, DHCR24, AP1B1, ERBIN, KPTN, STT3B, C11orf98, ERVMER34-1, TRAPPC11, BRPF3, ZWINT, TTC5, SPOPL, CBR4, GABPA, HIP1, NUP43, SLC30A3, MASTL,
NELFB, RAPGEF1, MIIP, HOOK3, ARPC5L, NIN, POGZ, ACOX1, TLR4, KLHL22, ETNK2, C1QL4, DGKQ, ARPC5, DCTN4, TDRD3, RILPL1, HSD17B11, CRLS1, METTL6, AUH, BBIP1, FAM53B, KDM3A, UBR1,
UBE4B, ALKBH5, RAD23B, PYGB, SMAGP, EME1, ZFP90, MXD4, CMC2, N4BP2L2, ENPP2, PITPNA, POC1A, BRD2, RAB11FIP3, VPS26B, CLN6, HUNK, MYRF, PLEKHH1, EML3, NRG1, ARHGAP5, UPF3A, NAA25,
ABCD4, WASHC3, C1orf159, GOLGA4, NAA10, BOC, MAPKAPK3, UEVLD, RBFOX3, RHBDD2, ZNF446, SPSB4, GPR161, MRAS, CWC15, MIGA1, CNKSR3, MMP19, GORASP1, UBL3, IL2RB, TIMCC, ARL5A, COX16, CAMK2N2,
RB1CC1, CDK5, SVIL, NUP42, DDR2, EPHB2, THOC5, QRICH1, RAB11FIP4, LIPT2, AREL1, DALRD3, C17orf113, NOVA1, SATB2, SACS, IPO11, ACSL1, FIS1, GNAZ, PTGIS, CEP55, SPINDOC, AGTPBP1, WDFY2,
HIVEP3, DNAJC10, TKFC, PPP1R21, HNRNPUL2, PSMA5, MDFI, EFCAB14, XPC, CEP44, SRGAP2C, ANKRD9, ZMYM5, SEPSECS, MON1A, L2HGDH, PCYOX1, MICAL1, SAMD11, MLPH, STK38L, ST3GAL2, BCL2L2-PABPN1, RNF43, IDH1,
TRAFD1, RHBDD1, FAM171A2, PLA2G12A, NEK10, STYXL1, SOS1, ABCA13, ATP23, USP14, TEF, CRYL1, SLC39A4, GIT1, SAP18, FAM110B, PYGO2, NDRG4, RWDD2B, RASL10B, PALLD, CCNYL1, PCCB, PRR12, CHAF1B,
OSGEPL1, NUP35, DNAJA2, EIF3L, DTD2, CCDC66, SACK1D, ACTG1, DRD1, FGF11, EXD2, FLOT2, SEPHS1, RIC8B, ARHGAP42, NOMO1, DIAPH3, SLCO1B3, HOXD9

Link: https://pubchem.ncbi.nlm.nih.gov/compound/644215
